Organism: Mus musculus (genes given as human orthologs)
Source: Harmonizome dataset RummaGEO Gene Perturbation Signatures
Set type: gene perturbation
Association: gene-gene perturbation associations by differential expression of genes across RNA-seq samples from NCBI GEO
Measurement: gene expression by RNA-seq

Increased expression (691):
BEND7, TPR, KIF2A, SMPD3, AK4, FZD5, POLR3E, RBM26, HELZ, TTC3, HERC1, PDE4D, TCF7L2, SLC2A2, ARHGAP39, TMEM54, HNRNPDL, TWF1, TRIM67, KTN1, KIF21A, LCA5L, ARHGEF7, MPPE1, PPP2R2B,
STON2, JUN, DYRK2, TMEM71, DCHS2, ZFHX2, SLC4A7, RESF1, LCAT, ASPH, SCO2, ACBD3, BDP1, CRLS1, EZR, CEP152, CCDC50, RSBN1, IFNGR1, FCMR, MED13, KDM2A, RETN, TMEM163, CENPA,
ZNFX1, ERO1B, CADM1, TMF1, XTBD1, RBP7, PLIN2, TBC1D23, SLC30A1, FRY, AKAP9, CTH, BEND3, AP1S3, CARF, NBEAL1, PAK3, CREBBP, SPINDOC, NUDCD1, TRIM2, EDARADD, SALL1, SHFL, CTSC,
LEAP2, HES1, RAB3D, MCU, DUSP3, TUBB2A, SLC6A6, SLC30A10, PPP1R3C, PALM3, CFAP69, BBX, FGF2, GRB14, FMO2, FMO3, CTDSPL, RAB23, LACC1, PRKAA1, SEC24D, SLC25A17, PRUNE1, ICA1L, FOXN2,
RPS6KL1, EEPD1, TPM1, PIRT, TMEM169, NUMA1, CHD6, SLC19A1, INTS6, NR3C1, GADD45B, SPTAN1, SPX, TMEM263, TAF1D, MED12, KAT6B, HHAT, ORC3, DESI2, THOC2, RANBP10, ABCD2, PRRC2C, DNAH5,
ZNF106, ZNF385A, TJP2, TMEM131, SMLR1, DTX3L, CRYM, SOX12, NRIP1, PARP4, PTAR1, HEBP2, TXNDC5, ABLIM1, REST, SLC16A7, PPL, ASXL2, HAND2, INSIG2, AMOT, NFE2L2, NR1I2, OSGIN1, SGF29,
ZW10, MPP3, SELENOI, RPH3A, SLC18B1, FUBP3, TCF12, COBL, TFCP2L1, ZNF512B, POU6F1, RARG, DMXL2, DUS1L, RASGRP2, PICALM, TBX20, SMARCA1, MAG, FAM149A, FYB2, USP34, KIF5B, GNAO1, ZNF384,
SUPT16H, RABGAP1, S100A10, VPS37D, NR0B2, MAN1A2, MAP3K6, ADAMTS1, CEP290, FGD4, CHPF2, CPEB4, MCMDC2, ZNF24, MMP14, ITIH2, GSR, CCND1, SVOP, CYP4X1, ZNF316, MAST2, RANBP2, PLXNA2, ABCB11,
SMC6, MIB1, CCDC82, IL22RA1, ADNP, LHX6, TOP2B, TMEM62, CDKL5, GPR39, DCPH1, FBXO43, TBL1XR1, LRRC59, TNFSF15, GSDME, STEAP3, CIRBP, GLDC, SPPL2A, FMO4, RORA, MAP7, CACNG7, METTL6,
ADCK5, MTHFR, SOWAHB, CEP170, PUSL1, TLCD4, RIF1, STAT5A, NUP160, AMDHD1, FAM76B, PAQR3, EIF5, SRRM2, SYNE1, EXT1, ALG14, SLC25A32, KRAS, SHCBP1, DCP1A, GOLGA4, CLCN3, TYMP, NEK4,
ARHGAP20, BOD1L1, ZC3H12C, BRD10, FAM53A, TMEM229A, ARHGEF15, TRAF5, HSH2D, LPL, ST14, ARID3A, INHBA, CAPN10, SULT1A1, SLC35G1, TRRAP, MAP3K2, MAP2K4, GIT2, GPR65, XPNPEP2, KCP, LRRC4C, DDAH1,
TMEM132B, RB1, RBP1, SLC16A1, FBXO11, AFP, NEK6, FMO5, NFX1, PTPN9, DHX36, RUNDC3A, EVI5, UNC119, PRSS55, TBC1D24, TMEM141, ADGRG2, DYRK1A, SPECC1, ZNF687, APPL1, AVPR1A, ZFHX4, NF1,
PRELID2, CEP295, SPTBN1, MARCKS, GCN1, SLC40A1, DNAH1, SLC51B, FBXO38, TTC14, SMCHD1, HLA-DOA, CLN5, ELMO1, DHRS2, GMNC, PHF20L1, FZR1, ZG16, USP15, TBL3, PRPF19, SQSTM1, NCOR1, BTBD7,
FUT8, FUT7, HMOX2, GAL3ST3, LCORL, SLC35D2, AJUBA, LHFPL4, HPGDS, ARHGEF5, SKIL, SON, CCDC88A, APOB, F2RL2, LCOR, UBTD2, LAMA1, UBA6, ZBTB20, TACC3, MYOM2, SNX24, TADA1, CCNF,
KPNB1, LUC7L2, RBBP8, PALMD, MAFA, TUNAR, ATRX, ZNF707, SLC35B3, MRAP, EPPK1, GEMIN4, ADAMTS16, CLTC, PPP1R3E, EDN1, SETD7, CWF19L2, GCC2, ADGRL2, PLEKHA1, GPC4, CNST, FAM81A, BLTP3B,
SMC3, AP2A2, C2orf72, MAP4K4, ZNF280C, ARMCX4, SCYL2, SHANK2, CDKAL1, CTR9, MCMBP, TRIM38, MKLN1, NOS1, NOSTRIN, ABHD2, SLC27A6, ITGA5, CYP19A1, AKAP11, HSD17B2, APOC2, TAOK1, HIPK2, SLC52A2,
RHOD, GCLM, ST3GAL1, G3BP2, HHIP, KMT2E, TUBG1, C11orf86, SEC24A, DTNB, SLC9B1, GPRC5C, PLK2, KBTBD13, CHD1L, ROCK1, FAM135A, RFX5, KLHL3, ARCN1, ARHGAP29, CACNG1, AIRE, SPRY1, HIRA,
BIRC6, CAMK2D, CORO7, LRIG2, FRYL, PLIN3, LATS1, SLC17A4, CC2D1A, TNRC6A, ZKSCAN1, RNASE12, NYAP2, NFAT5, ZBTB35, TRIM13, DHX32, PAXX, ITGAV, LDLRAD4, TM7SF3, ARHGAP18, HMGA1, PLA2G12A, TRIO,
RHBDF1, CLDN20, MALT1, ETS2, SMARCA5, PI16, PROX1, SLC30A7, TOGARAM1, INAVA, PPP2R3A, RAB30, MAD2L2, UBASH3A, RAB11FIP4, EXTL2, ZFYVE16, SOS2, JPT2, BLTP1, SLC39A10, CBFA2T2, PURA, CNBD2, TSPAN14,
AHCTF1, NXF1, PTGDS, TK2, FEM1C, CBR1, ZMYM3, AEBP2, PLPP2, ABCA2, FGF21, APLP1, ZBTB41, G6PC2, UBL3, KLHDC8A, BRMS1L, NIPBL, TRIM68, GLCCI1, ALPK2, CXADR, MYO1C, ZFAND5, GNL3L,
CHMP4C, FAM241A, KDM3A, NFIB, TLR3, TRANK1, SMIM40, CDK6, EEA1, ZBTB10, C2CD5, GLCE, CDC50B, SPMIP3, CCDC120, CDC27, TBCC, DIDO1, GXYLT1, LARS2, PTPN21, FIGNL2, DLL1, PARP9, LRATD2,
RNF149, PLPPR1, DRAM1, ATF5, CEP55, DMXL1, ZSWIM5, CD200R1, TGFBR2, KDM7A, TEAD1, LGALSL, SUZ12, PKP2, PRKCA, CNDP1, SAMD3, DGKE, ST8SIA3, EVC2, RNF225, CP, FMNL2, ABI2, DDX11,
SECISBP2L, WDFY3, ORMDL3, SERPINB13, RNPS1, FZD9, CA10, SKI, SLC16A6, FSD1L, WDR1, DHRS9, NID2, TTPA, TM4SF4, SPATA7, FLYWCH2, TNFRSF12A, ANKRD11, TBP, ADAMTS9, ENPP2, DTX4, TRIML2, SIAH1,
POLH, PABIR1, UBE3A, FCHO2, DUSP10, CLDN1, GM2A, SLC7A11, KRABD3, RFFL, EGF, EPM2AIP1, FBXO15, BICRAL, LRRC41, ARHGAP32, EMP3, KIF13B, C6orf120, EID2B, TMEM72, CPEB2, DDIAS, GLTPD2, SPRED1,
LAMTOR1, RBM6, ARAP2, GOLM1, BRD8, CDK12, OR51B4, HACE1, DISP2, MAPK8, RBL1, HELZ2, PCSK5, JRK, L3MBTL4, CLASP2, COPA, EVA1A, GBF1, KCNMA1, GOLGA5, PLCL2, SLC10A3, ATP8A2, RAP2C,
SRGAP2, SRXN1, CDA, NAALADL2, PLPP5, GRAMD1C, AZIN2, RRH, AQR, JADE2, WSB1, ZC3HAV1, PLA2G3, TOPBP1, UNKL, IKBKG, SEC31A, SLC6A13, PARD3, LRRC4, LY6E, CLOCK, KCNG3, RNF144A, SETDB2,
BPTF, MAST1, CHIC2, TNIK, CRIP2, UTRN, TLR1, LMNA, FIGNL1, PRSS48, PIK3C2G, CHD1, DYNC1LI1, SLC6A8, CIMAP1B, HIC2, TMEM98, GALNT14, PKP1, BCOR, DUSP6, CFAP251, BRWD1, BMX, EXO5,
STX18, PPP1R12A, PRPF40B, NET1, PCGF6, EPB41L4A, C14orf180, PTBP2, NUP93, BRD4, SEC14L3, XRCC4, HIF1A, CLCF1, FNDC4, POLR2A

Decreased expression (1014):
SEPHS2, ALDH2, MCM10, TRAPPC3, TPPP, KLF15, DEGS1, PRDX2, MORF4L1, SGSM1, TPST1, UFC1, SULT1B1, LDLRAP1, CYP27A1, DLG1, AIFM3, STK16, CAPN8, NDUFV1, ZKSCAN7, DYNLRB1, LECT2, AGMAT, NUDT12,
DAP3, PARP3, HAAO, ADH5, IDH1, TMT1B, PEPD, DPYD, MTFP1, SAP18, DVL2, GSTK1, RPL23A, DMAC2, LMAN2L, RPL18, PLCXD2, RNF141, TIMMDC1, EXOC3L2, CCDC85B, RRAS, AKT2, MTARC2, ACOT11,
FERMT2, FDPS, DDO, ENPP5, ERGIC3, RPS15A, L2HGDH, NQO2, RND1, RPL35A, RAB14, ABCD4, SPC24, MVD, UCK1, TEF, NINJ1, ZWINT, FHAD1, ATRAID, TTC32, EFNB3, NXPE2, ZNF445, SLC16A2,
CA3, HAO1, ECHDC1, SLC25A1, CCT8, HRH1, PHYH, FDXR, NADK2, GLUL, NUDT9, ACADM, F7, ARL6IP4, NF2, ZNF296, ULK4, SCRN3, EEF1G, PDHB, C5, GALK2, ASCC1, GPX6, ABCG1,
RNF145, SDHB, DGAT2, SLC25A16, DCAF11, OCIAD2, LAMA3, RPL26, CYP8B1, SNX9, CDC37, DEDD2, LRRC61, PSMB4, CYP7A1, ABCG8, EI24, STARD5, TMCO1, ELOF1, WDR83, DEPTOR, PSMG1, ACAD8, TBCB,
SLC25A23, TPMT, TUFM, CETN2, SNX3, PHKG2, POLD2, RPL23, GNB1, TCAIM, HADHB, JOSD2, ANKRD33B, HSD17B10, CPN1, ADRB3, OAF, NPR2, SRP14, ANXA1, LAP3, C1RL, RGN, P4HA1, MRPS18A,
ADI1, AHCY, BTF3, DLEC1, ARL6IP1, SC5D, DHRS7B, ANP32A, AAMP, APOH, ACSL4, EIF4EBP1, TIGAR, CADM4, ALDH1L1, MFSD2A, STMP1, ZDHHC6, PSMD3, SELENOF, SP8, UBE2L6, YIF1A, TPK1, PIPOX,
CACNA1A, ZNHIT1, TMCO6, F10, UBE2L3, SLC26A1, AKAP1, PPP1R37, SDHAF4, MAVS, DYNLL2, LONRF1, NACA, PARK7, COL18A1, EMC10, MAPK14, PSMA4, SCRN2, NDUFB10, HSPB6, FGGY, RPS25, VDAC1, MIMS2,
ACSM3, FOXA2, ALDH5A1, NDUFB7, RBX1, CAPN2, TMEM176B, SPRING1, ANAPC11, MSRA, HMGN5, CREBL2, FDX1, ACADVL, ZAN, RPL13, RPS23, SLC67A1, OSBPL1A, MRPL46, BBOX1, RETREG1, MMP25, SLC25A3, MRPL14,
MRPS24, OAT, GRB2, NDUFB2, DNAJB4, AP3M1, MPND, UEVLD, PRDX1, NUDT7, HSBP1, ATP5MC2, RPL22, BCKDHA, ST6GALNAC6, GALNT4, IDO2, CDH18, PPP1R7, MTHFD1, PEX26, OSTM1, LPIN1, LAS1L, MRPS33,
GAB1, UQCC1, PAIP2B, GTF2H5, POLR2F, VTN, CAPN12, FADS1, COQ9, TMEFF2, RPL14, CYB5B, HSD17B12, GNAI3, PPDPF, HSPB8, BSG, RPL21, TMEM176A, IDH3B, ALDOC, EEF1A1, ACP3, RAMP2, SCNN1A,
MYLIP, CCS, SHMT2, SORBS3, HIGD1A, PCBP4, SFT2D2, LRRC32, EBP, NFYB, ACSM1, CHIC1, RAB5IF, NPC2, CCDC117, CHCHD6, SOD2, CZIB, SACM1L, RAB1B, RWDD1, TACO1, FAM114A2, HFE, MLF2,
CLCN2, TOMM40, MCFD2, HSPA1A, RPL11, ERBB3, RAB5B, CAPZB, USP50, SARAF, CHMP3, ABCA1, AQP9, QPRT, CASP3, TAOK2, RNF169, ALDH16A1, TSLIG2, UPB1, MYLK, ASPSCR1, RPE, ABHD4, HMBS,
ITGB1BP1, NAXD, GCAT, AZIN1, ADARB1, ETFA, ATG14, SPOP, JTB, DTD1, PTRH2, GINS1, KIF26B, ZC3H11A, RAB18, MGME1, GFM2, TPI1, APH1A, GINM1, RPS14, C11orf91, DNAJB6, ROPN1L, EMC2,
PAFAH2, HCLS1, HAX1, LGALS8, PDSS2, SLC38A3, RBL2, TMEM242, GPR155, ACOX3, MAFB, GNMT, RCAN2, DHCR7, ME3, PSMD6, CCDC152, HIP1R, RPL32, STARD7, POP5, SUGCT, MMP15, ARHGAP35, CDH2,
EIF3I, MRPL40, LIMA1, CLPP, HPD, CTDSP1, RPL3, AMFR, RAD23A, TMEM276, RALBP1, OSGEP, HMGB1, LDHAL6B, TOB1, SYMPK, YWHAQ, MRPL51, GATB, COPZ1, FAM193B, ZFAND2A, CLEC4G, NDUFAF6, ESD,
CFDP1, CD302, GPAT4, PCYT2, RSRP1, NR1H3, SIL1, AKR1A1, EMC7, UBE2B, CMTM6, B3GALNT1, FLT3LG, PFKFB1, ACSS2, SEC62, ERC2, MPV17L, PROZ, RPL12, CELA1, GRPEL1, GRTP1, USP5, KLF10,
GCDH, TMEM42, POLR3K, SLC25A51, GOLGA7, CES3, ERG28, SCARA5, NAXE, P4HA2, PIR, BANP, CCNL2, PTPRN, SURF1, LACTB2, HSPE1, TMEM26, CYP2R1, FKBP8, AURKAIP1, RBBP4, DUSP19, MVK, POMP,
MTPN, CIDEB, UQCC3, TMBIM6, NT5C, CSTB, MLXIPL, HACD3, NAPRT, DNASE2B, H2AZ2, MTO1, C6, RSU1, PAH, PCBD1, RPS11, DENR, DPY19L1, BPHL, PCMTD1, TMEM63A, KRT8, TLR5, ZBTB48,
ARPC5, TMEM109, SYNJ2, MTCH1, R3HDM4, SCP2, TMEM97, NNMT, MIEN1, KCNK10, RPS4X, MASP2, HSD3B7, PEBP1, CPN2, MACROH2A1, SLC39A9, UQCRFS1, FOXJ1, RNF187, GGACT, TERT, HAGH, EEF1D, CYB5R3,
SYTL1, FCGRT, VPS26A, CA12, KXD1, SUB1, GLRX3, PTP4A2, DISP1, PHB2, PEX5L, S1PR5, TBC1D8, IQGAP2, RPL18A, NIPSNAP1, HLCS, CTSD, GTF3A, LCP1, PMPCB, DCLRE1A, PEX5, TMEM183A, ATP6V1G1,
VDAC3, GMPR2, MACROD1, METTL26, BRD3, RPS8, FAM234A, SNX22, GOT1, PDCD6, GSTZ1, ACACB, TXNRD2, PRODH, RPL9, COMMD4, SKIC8, QDPR, MMP9, RAB44, AFG3L2, NUDC, MIPEP, SLC31A1, DERL2,
FLYWCH1, HEBP1, H2AC19, EPS8L2, SLC6A16, MPST, HDHD2, MICALL2, NADK, SLC25A42, KCNN2, HSPBP1, RPL4, SMPD1, SELENOH, PRDX3, HS3ST6, RPS3, ABHD12, CPM, PGAM1, SORD, AIFM1, HYAL1, HIKESHI,
LONP2, ILRUN, PDHX, TMEM254, PRAF2, CMTM8, MFSD1, FYN, GNPTG, TRIR, COMMD8, PSMA6, PFKL, PPIB, ATG9A, ALAS2, RPL7, PPIP5K2, RALY, TBCCD1, P2RY1, GRIP2, ZFAND4, TSC1, PANK1,
ATPSCKMT, YWHAE, MID1IP1, CIB1, PSMA1, TPCN1, C8B, TMPRSS6, GABBR2, ENHO, SLC1A2, CRIPT, CCT7, TECR, SLC33A2, PDK2, MFSD12, KPNA4, NAT9, HGSNAT, SETD3, AHSA1, EIF3H, H2AJ, LSM4,
DESI1, FBP1, CLCC1, MAP1LC3B, AKR1B1, NSDHL, TMEM243, DNAJA1, PSMB1, LAMTOR5, DYM, FAM174B, HOXD4, IP6K1, SLC29A1, CAMK1D, ALDH9A1, PER3, FITM1, ARFGAP2, STOML2, CHN2, COPS5, AACS, PON1,
NIT2, DHODH, DNAJA4, ZDHHC9, TENM1, DNLZ, STARD10, PSMD13, GCGR, CABYR, PCCB, ANG, CDK5RAP3, PGLS, PRR18, FADS6, HGD, GPT2, ELOVL6, ACAT1, NSA2, CNPY2, UBE2D3, ABHD14B, MBD3,
PPM1L, MICU2, LPCAT3, MFN2, CTSL, FAH, TLCD1, PLG, HYPK, SLC25A44, CYP2E1, SLC7A2, EIF4EBP2, FABP2, RPL15, APOA1, USF2, SIRT3, RPLP0, HBS1L, TSPAN31, SRI, MDP1, NPLOC4, BLMH,
BUB3, LETM1, EIF5A, SDF4, RPSA, RPS16, PROC, TIAM1, YIPF1, LDLR, MROH6, ABAT, NAA35, TMUB2, CD151, CHMP5, EIF1AD, ADIPOR2, POGLUT3, NDUFS2, SGPP2, LYN, HAMP, PLOD1, PROKR2,
NAP1L1, GHRL, PSMC2, BAIAP2L1, ACADS, HIVEP1, TGFBRAP1, GOT2, SMDT1, DNAJB1, COMMD3, NABP2, SEC61G, BST2, FADS2, COQ10B, GRB7, TTC38, UGDH, ASNS, AKR1E2, C1D, RHEB, PSMC1, CCT4,
SDHA, ARF1, TST, OPA3, XYLB, DENND6B, GFUS, TPST2, BCKDHB, HDDC3, WASHC3, AGXT, TRIAP1, CLMN, AUH, WBP2, TM7SF2, TPP1, ACBD5, VAPB, COLGALT2, ACSM5, PSMD2, SCLY, SCPEP1,
AKR7A2, LRAT, HMGCS2, RAMAC, LONP1, KCNN1, RPL5, PSMA5, FBXL5, PLBD1, SNAP29, IL12RB1, VPS28, KIFBP, RPL35, LDAH, RNASE4, ZNF180, NDFIP1, PLEKHG3, COQ2, NMT1, LIPC, MTX1, COG4,
SSBP3, PMVK, MSRB1, OS9, LGR4, HADH, SERHL2, HNRNPM, GFM1, UNC13A, AGXT2, INSIG1, PIP4K2C, RPL6, TTC39B, CHLSN, AP2M1, CTSH, APOE, LAMTOR2, MFHAS1, DNAI1, DDRGK1, TMEM63B, LENG1,
IVD, CACYBP, CYP26B1, HGFAC, TALDO1, RCBTB2, RPA1, APOF, PCSK9, TMX1, KLC4, MICOS10, COX6A1, HSD17B8, SH3BGRL2, ITM2B, PTK2B, GRPEL2, GJB1, DNAJB2, ARF5, CEBPA, LSS, PRDX5, CREG1,
HDAC10, JMJD8, DHRS1, ZNF706, MRPL49, CPSF4L, METTL23, SLC22A3, SAA4, SPAG7, YIF1B, ADK, SLC22A4, RPL17, FECH, TM2D2, RBCK1, SLC15A4, CPOX, ACSF3, TLCD2, PDF, FAM234B, CLTA, SEM1,
OGFOD2, HCRTR2, PHYHD1, CDC26, RETREG2, TTC39C, ACADSB, CUX1, PSMB9, RNF123, SLC38A4, PHB1, CIART, ADCYAP1, FMC1, ACSL3, PAOX, VDAC2, DTX3, PTGES2, MPZL3, MRPS18C, RPL13A, CFI, RPS19,
OSBPL9, RPL31, NDUFA9, RCL1, C18orf32, SLC16A10, OAZ1, POC1B, PCCA, RNF130, RPS27A, EHD3, RFNG, MIP, PRKCZ, CMBL, TMEM250, MTRFR, MRPL38, SERPINF1, C12orf57, PTPRD, MCL1, RPS7, GATD3,
RABAC1, PPM1K, SUPT4H1, SLC25A21, SLC25A34, HES6, FBXO31, ALDH6A1, SNAP47, NSMCE1, ADORA1, TEX264, DCTN5, UCN, RYK, STAT6, KHDRBS3, TMEM184C, MRPL3, UPP2, PPM1M, HMGN2, CHP1, ALDH4A1, CAPN11,
NDUFS7, ISCU, HMGCR, COASY, GLOD4, ESRRB, SLC46A1, PTGR2, SHMT1, RHEBL1, SDF2, GALM, PGAP2, PCSK7, C16orf90, HSPA9, GABARAPL1, PPP2R5A, NSUN7, FH, DIS3L, RXRA, SLC35E2B, CRYZ, CD36,
ECHS1, RPS3A, DLD, DALRD3, HIBADH, UBE2H, DPY19L3, ZNF473, ATP8B4, PYCR3, EXD2, FAABTP, CTTN, DBP, PEX6, TOM1L2, CNOT8, IL1RN, CDC123, TRAPPC6B, SELENOT, UBE2U, LAMP2, SLA2, RPS26,
LRRC3, OCIAD1, MRPS12, SELENOO, EPB41L4B, CYTH4, RPL8, CNPPD1, TRAPPC1, ARL8B, IGFBP4, LDHD, RAB7A, TMX2

Set: GSE149075_1_v_4_foxa2_mouse
rna seq wt gw3965 liver age 8 12 weeks vs rna seq foxa2 ko gw4064 liver age 8 12 weeks (RummaGEO, )
Study: GSE149075
Link: https://rummageo.com/term-search?q=GSE149075
